# BCB000038-7547

Organism: Homo sapiens
Source: Harmonizome dataset CMAP Signatures of Differentially Expressed Genes for Small Molecules
Set type: small molecule perturbation
Association: gene-small molecule associations by differential expression of gene following small molecule perturbation
Measurement: gene expression by microarray

Increased expression (98):
ABCF2 ACSM3 ADAM17 AGPAT3 AGPAT4 ANP32A-IT1 ARHGAP28 ARTN ASAP3 ATP6V0E1 BRD3OS BTF3P12 CHM COL2A1 COL6A1 CRY2 CTH CTSF CYP3A4 DAPK3 DEPP1 EIF5A2 EMSY EYA4 FBXO31
FN1 GABARAPL1 GALNT3 GAREM1 GGA1 GGA2 GNG7 GPR107 GPT GREB1L GUCY1B2 HHAT HPS4 INPP4A JPT2 KBTBD11 KLF12 LIG4 LOC81691 LRRC23 LYRM9 LZTR1 MINK1 MPDZ MRM1
MTERF4 MYL4 NF1 NPM3 NUP205 ODAD2 OSBPL10 PANK3 PARP3 PIERCE1 PIGC PLAC8 PPP3R1 PRKDC PTGES RBBP9 REEP2 RELB RMND5B SCN10A SCN1B SERBP1 SIPA1L3 SKP2 SLC11A2
SLC48A1 SLC5A3 SMG5 SNAPC2 SNX13 SPHK2 SRCAP SRPK2 SSX2IP STC1 SYDE1 TAB1 TAGLN TAOK2 TNRC6B TOM1 TP53I11 TRIO TWF1 WDR4 ZER1 ZNF609 ZNF671

Decreased expression (97):
ACKR3, ACTG2, ACTR8, ADAMTS1, ADAP2, ARHGEF16, ASH1L, ATP8B2, B4GALT2, BAG4, BMP4, CCL22, CDK3, CLDN15, CLEC3B, CLTCL1, CNNM1, CNTLN, CORT, CYP27B1, DDN, DDX54, FNDC11, GALNT14, GAS2,
GPRIN2, GPX2, H3C11, HERC5, HOXA6, HTR1F, IFI44L, IFNA14, IGSF3, IL12RB2, ITGA10, KCNK10, KCNS3, KYAT1, LAX1, LOC100294391, ME3, MNX1, MUC3B, MX1, NCS1, NEK11, NHERF2, NT5C, OLFML2A,
OSGIN1, P3H4, PCOLCE, PDE12, PDZK1, PHF14, PLEKHB1, PODXL2, POM121, PPT2, PRKCE, PTK6, PTPRH, RBFOX1, RGS17, RHOBTB2, RNF2, ROBO3, RUNDC3B, SEC14L2, SERTAD3, SH3GL2, SLC68A1, SLC6A9, ST3GAL5,
STAC, SULT4A1, TCTN2, TFAP4, TNFAIP2, TNFRSF14, TNFSF12, TRAPPC14, TSC22D4, UGT8, URM1, VPS33A, XYLT2, YPEL1, ZFP30, ZNF197, ZNF205, ZNF510, ZNF580, ZNF667, ZNF711, ZNF74
